Organism: Homo sapiens
Source: Enrichr library Sciplex Drug Perturbation Signatures 2025
Set type: genes differentially expressed after treatment with a drug or compound
Resource: https://jaspar.elixir.no/

Up-regulated or higher (498):
UMPS, TANC2, PTK2, RPS21, KTN1, INHBA, RHOBTB3, RBL1, CLTC, TRIM56, PRR14L, SHTN1, RAB5A, ATP2A2, RAB6A, TMSB4X, AREG, POTEF, KIF20B, TPX2, RPL30, DYNC1H1, ARTN, INO80, ATP5F1B,
SLC4A7, POLR1D, VPS45, ATP5F1E, SUCO, CCND1, LRP8, TNRC18, GAK, EYA2, ORC5, SMG5, VPS72, GATAD2A, GATAD2B, TUBB, NFATC3, RPS13, RPL21, EEF1A2, PPM1H, SLC25A21, PRKCA, BICD2, H1-10,
KMT2A, RPS2, NAP1L1, ERRFI1, MAL2, DNAJC13, KIDINS220, BMPR1A, RSL1D1, PRPF40A, TMEM178B, PRKCE, RAB2A, GNPDA1, PREX1, UBXN4, BCAS1, WASF2, HMGB2, EEIG2, WAC, RYBP, ADARB1, RPL8, PMPCA,
ARHGAP5, EIF5B, NUP153, RUFY1, RPS6KB1, PSMA7, RBM3, DAAM1, NUDCD1, LRPPRC, PFN1, AHNAK, ABHD2, ESCO1, THBS1, FNBP4, ASPM, UBE2Z, GRB2, IQCB1, MCC, RPS18, HSP90AA1, AMBRA1, ZRANB3,
MYO5A, EIF3I, AIMP1, ADNP, EIF1, ANKS1A, NIPAL2, GTF2IRD1, ATM, MECOM, SEC16A, MSI2, DSPP, IREB2, SMARCC1, TASOR2, FANCC, LARP1, MAGT1, VKORC1L1, CSNK1A1, TUBD1, PTPN12, RNF19A, BABAM2,
GPHN, SNRPA, ZFP36L1, SEC13, TAF3, MYO9A, TP53, BAZ1A, RPS16, MAP3K20, HMGN1, TMEM97, CTCF, KDELR1, H3-3B, PMEPA1, EIF4B, TOB1, RBM15, HADHA, SPAG9, HUWE1, HNRNPA2B1, URI1, PRPF38B,
WDR43, SQLE, EIF4G2, COX7A2, RBM8A, BTG1, KIF14, DEF8, OSBPL10, RPL7, USP14, RPS19, EPRS1, FAF2, PCM1, GABPB1, LGALS3, RNF149, XRRA1, SENP5, EPHA4, PBRM1, EP300, UBR5, YARS1,
MRTFA, PTBP3, PHIP, REST, SEPHS2, RPL14, APBB2, PA2G4, PPFIA1, RPS6, ZNF106, KPNB1, NIN, AP1G1, ZMIZ1, ASAP1, EMC3, DYNLL2, PIP5K1A, TTC28, SIDT1, TUBB4B, PPP6R3, ACSF3, TEX14,
WWP2, ACTN1, NPM1, ARL6IP1, CALM1, TLK1, IARS1, EIF5AL1, EIF3E, PUM3, TUBGCP2, RPL36, ACTR2, ARB2A, RTN4, NUP160, PROC, SYNCRIP, STRBP, SERP1, SETD3, NUP205, MCM4, CDKAL1, PKM,
CAMKMT, HNRNPUL1, MDM4, RPS17, ZHX3, PRR11, MTOR, EEF2, SFMBT2, RPL32, ATP1A4, PLXND1, POLG2, CUEDC1, HNRNPU, HDLBP, ARHGDIA, TBL1XR1, PCLAF, MUC5AC, AKAP8, BRI3BP, CPT1A, AURKA, RPL6,
PRPF3, CXXC5, PAXBP1, ULK2, CSDE1, LY6E, NALF1, ERC2, FLNA, CUX1, EPN2, ARF1, LMAN2, BCL2L11, XRCC2, TLN2, PTRH2, CCNI, NR2F2, PPP3CA, SRBD1, SNX5, ZNF160, RPL3, CDT1,
ACTG1, YME1L1, TRIM25, PRKDC, AHCYL2, NONO, UBE2E1, ATP2B1, PSMA5, ABR, HDGF, MAVS, KRT8, GOLGA4, ELOF1, ACBD6, LRCH3, EIF4G1, RNF169, STC2, SET, NSD1, CAMSAP2, SCFD2, ATP2C1,
PACS1, UGDH, CCT5, EIF2AK1, SBNO1, FAU, NGLY1, EIF2S1, STIP1, RPL13A, RDX, SETD2, SLC25A39, ENO1, KCNH8, UQCRQ, ZMYND8, AKAP8L, BCAS2, BPTF, PTPRN2, ATRX, HNRNPAB, RPLP2, XIAP,
RTF1, PRPF8, SLTM, ATP9A, XRCC5, HTATSF1, ADRM1, UBE3C, SLC7A2, PSMD12, ST8SIA6, SARS2, RAB22A, JPT1, FAM168A, PPM1D, COL4A5, CBX5, EXT1, TASP1, BMP7, RBMS1, CPA6, PPP1CB, SCRN1,
SEPTIN11, CYTH3, CALM2, CDIN1, LOC112694756, EIF4E2, JAK1, RPS8, MYO5C, ATXN7, MTG2, RNF10, INSR, STRN3, FANCA, TNFRSF21, SH3BP5, PDLIM5, PSMC3, RPL38, RPL7A, AGAP3, TTC3, AQR, OST4,
BRF1, GNAS, CCSER2, UBL4A, EIF2AK2, NUFIP2, RPL37, RPS20, TBC1D9B, MRPL9, EIF3H, TRIM28, VIRMA, RPL35, GAPDH, RPL11, FTH1, TUBA1B, DDX27, MLXIP, PABPC1, BRD1, SNRPB, GDNF, CELSR2,
CALU, MKI67, RMND5B, GAPVD1, SOX4, BICD1, POU2F1, PAPOLA, THSD4, PRRC2B, AKAP1, HCFC1, PFDN4, SPTBN1, RNF130, FOXA1, DDI2, SMAD3, METTL2A, MRPL13, PPM1G, MAU2, ARHGEF3, ACAP2, RPLP1,
LRRC58, CPNE1, AMMECR1, FAM217B, CELF1, RPL7L1, MED13, NUCKS1, PTMA, ABL2, SPRED2, MMAB, SMARCA4, ROCK2, SCD, MYDGF, RPS3, SORT1, SAPCD2, DOP1B, COPS6, PRLR, PCYOX1, ZFP36L2, ARPC4-TTLL3,
POLR3C, SMIM14, SETD5, TMEM131, INPP4B, RSL24D1, E2F3, BBX, KRI1, SIL1, PRMT3, RPS23, S100A11, STAT1, SFSWAP, HSP90AB1, RIGI, ENSA, HNRNPA0, DNAJC5, GNA14, USF3, PRSS23, TCFL5, KIF5B,
PPP2R5E, ATG7, CDV3, SLC6A14, TMEM165, HSPA4, LEO1, PSMD6, ZNF217, RSU1, HSPD1, PDE8A, SRRM2, STAU1, NRAS, SERBP1, UBXN7, DIDO1, ADIPOR2, GNA12, IFIH1, SFPQ, CYB561

Down-regulated or lower (498):
ZFR, MBTPS1, TPR, SDK1, EMP2, NR4A1, CHPT1, NECTIN2, KMT2C, MED13L, EPHA6, CTNNB1, SMAD6, RNF167, TMED4, KAZN, CDK19, HIF1A, TRPS1, NBEAL1, DHX15, TFF1, JMJD1C, ELAPOR1, DENND1B,
PRSS8, DLG1, TMEM64, SNRNP70, USP25, BSG, UBE2H, HMCN1, PKP4, SASH1, ATXN2L, PTPRA, BCAR3, CLSTN2, PIK3C2B, TMEM120B, KNTC1, RABGAP1, COL18A1, BCAS4, POLDIP3, QPCTL, LGALS3BP, FZR1, WDR70,
CAV1, SENP6, ERI3, CERS6, SERPINA2, SYNE2, NCAM2, TSG101, LRRFIP2, PTPRK, CREBBP, DNAJC22, CDK13, SEZ6L2, FOCAD, PARD6B, TNPO1, APLP2, SDAD1, THRB, DPEP2, ULK1, SPIDR, DHDDS, CNOT1,
PTGES3, PDZRN3, ZNF652, DTNBP1, MFSD11, DYNC2I2, NFX1, ERGIC1, ITM2B, FBXW8, ADGRG6, LDLRAD4, MACROD2, B4GALT5, APMAP, CTNND2, GPRC5A, TES, TTC27, CCSER1, NPEPPS, CCDC170, VPS35, ILKAP, SNX4,
SMYD3, NPC1, EML2, KDM6A, RAB11FIP1, TOP6BL, EXOC6B, PPA2, PCBP2, COA1, CAMK1D, VPS13B, STC1, CDR2, HERC2, CHCHD3, DPM1, SRGAP1, COX6A1, NOS1AP, MBOAT2, MALRD1, CHD6, RNASET2, CAMSAP3,
DENND1A, TRAPPC12, CANT1, SECISBP2L, RAB11FIP3, FGF13, LITAF, PLEC, EPHA7, LARGE1, TAOK3, OSBPL1A, GRN, PLOD1, YAP1, PRIM2, LEPROTL1, NECAB1, CORO1B, KAT6A, EVL, ARID1A, TPM3, TMEM164, HOOK3,
TMBIM6, MBD5, SULT2B1, ARID1B, WWC1, GREB1L, ATF7IP, WDR33, CA12, CD44, DTNB, PLXDC2, CYFIP1, GAN, KDM3B, XPO5, EML4, MRTFB, PCSK6, CALCR, RPS11, DOCK7, LMNB2, SCUBE2, ATAD2,
ABHD18, RHPN2, IGF1R, HIVEP3, HS6ST3, AKAP11, CEMIP2, SUMF1, SMG7, AFF4, SEMA3E, MLEC, SPTAN1, CD9, SYCP2, MTCL1, PAFAH1B1, MMP16, GREB1, STARD13, PDIA3, AGAP1, PRKAG2, OGT, AGR3,
LAMP2, SMAP1, GRB14, SLC39A9, RC3H2, HLA-A, H2AC6, SLC44A2, PRPF6, DGKH, SPTSSB, KITLG, DIP2C, SDC4, NFATC2, RGS6, DIO2, TFDP2, ETFA, ARMH3, CNIH4, ITPR2, CCT7, SLC38A2, DCTN4,
YTHDC1, UACA, NPRL3, DSTN, BAG3, ACAD10, SSBP2, ABCA5, TBC1D9, HADH, PCBD2, KSR2, ARHGEF28, NFE2L2, RAB10, SEPTIN7, COL12A1, SMURF1, CLIC1, RANBP9, DCDC2, FER, RBBP5, PTPRF, RB1CC1,
LRP1B, SLC25A25, GALNT3, GPC6, NRIP1, TANC1, SERGEF, VMP1, HECW2, PATJ, SEC11A, ADCY9, FAM174B, RBM6, PDCD4, PGR, GRHL2, FBP1, NFKB1, SRMS, SIAH2, APOLD1, L2HGDH, LTN1, PAWR,
DNM1, ITPK1, SPIRE1, RTN4RL1, AVL9, N4BP2L2, ELOVL2, BCAS3, LLGL2, MCM3AP, EPS15, DIP2A, LRSAM1, SYPL1, CALR, DNA2, MLPH, SPPL3, RAB31, MPP7, ATP11B, UBE2D3, CPEB3, GGCX, TCF25,
ATRNL1, SHANK2, EML5, XPR1, NXNL2, ACSL3, BCL9L, DLG5, NHSL1, ERBB3, SVIL, COX5B, PTPRG, SEMA3C, ADCY1, FBXO11, SEC61A1, ARL15, TEX2, RNASE12, WBP4, EP400, TNPO2, FZD6, PLEKHA6,
SGPP1, BTBD9, EPPK1, COPG2, PLXNA4, CDK6, CPLANE1, ARL8B, PHF21A, CRY1, PCLO, MYO6, GMEB1, CLASP1, CST3, HS3ST3A1, PCDH7, LTBP1, ARSD, MGAT4A, STAT3, MAP4K3, DNAJC1, SEC24A, PTTG1IP,
TFAP2C, SLF2, NRCAM, USP32, HID1, ABHD17C, STAP2, PLPP3, AOPEP, CSTPP1, KIAA0319L, KAT2B, UVRAG, BCLAF1, RTN3, UTRN, CLTCL1, PPP1R13B, RO60, SUPT20H, TXNIP, SUMF2, RALGPS2, STAG2, ASAP2,
KRT19, PBX3, TAPBP, RPS25, TCF7L1, LPP, MYH9, PLCB1, UBE2O, MAN1A2, ZSWIM5, ZNRF1, ANKS1B, PUM2, DCAF5, IDI1, TMOD3, APP, ZER1, BCL2, ITCH, MYBL1, MYBL2, KLC4, CENPP,
SLC9A2, ARHGAP24, NEDD9, CNKSR3, IFI6, SIPA1L1, MIB1, IGFBP5, RAD9A, KLF6, NRG3, TRPC1, UBE2E2, DAPK3, CTNNA3, DIAPH2, TCAIM, CCDC12, SYTL2, FCF1, PPP1R12A, FRMD5, RAD51B, ANKRD11, MOB1A,
CACNG4, RLF, NUCB1, AUTS2, HMG20B, SYT1, SDCCAG8, ALMS1, ZC3H7A, TENM3, FAF1, UBE4A, XBP1, SLC35E1, OCLN, GPAA1, TRAPPC10, ALCAM, LRBA, WWOX, FGF12, SLC25A29, GFRA1, SNAP29, ILRUN,
NPDC1, WASHC5, EPB41L5, SULF2, GAB2, FLNB, VAV3, DLC1, SLC39A6, AK1, VOPP1, RERE, PRKG1, ELF2, ERBB4, POLK, BCL2L1, ARID4B, OSBPL8, TRIM37, BRIP1, CNOT6L, ZNF367, UGGT2, RAB7A,
LRMDA, KIAA1217, RHBDD2, MYOF, CRADD, PPP2R2A, TCF12, RUNX1, RASSF8, ANK3, CLIP1, KRT18, CD59, MAPK9, MAP3K7, TBC1D12, EFCAB14, SGCG, SLC24A3, STK24, AKAP9, NDUFAF6, RACK1

Gene list: MCF7 NILOTINIB 100NM 24H
